Gene set: CPC006 SKMEL1 6H-BRD-K25737009-40.0
Species: Homo sapiens
Database: Enrichr library LINCS L1000 Chem Pert
Set type: genes differentially expressed after treatment with a drug or compound
Resource: https://clue.io/

Up-regulated or higher (56):
- ABCC8 (ATP binding cassette subfamily C member 8)
- AKAP13 (A-kinase anchoring protein 13)
- APC (APC regulator of Wnt signaling pathway)
- ARFIP2 (ARF interacting protein 2)
- ASPN (asporin)
- ATP1A1 (ATPase Na+/K+ transporting subunit alpha 1)
- AURKA (aurora kinase A)
- BTF3P11 (basic transcription factor 3 pseudogene 11)
- BTNL2 (butyrophilin like 2)
- C2 (complement C2)
- CALCRL (calcitonin receptor like receptor)
- CALM1 (calmodulin 1)
- CAPN10 (calpain 10)
- CD40 (CD40 molecule)
- CD44 (CD44 molecule (IN blood group))
- CENPN (centromere protein N)
- CHD7 (chromodomain helicase DNA binding protein 7)
- CHD8 (chromodomain helicase DNA binding protein 8)
- CHRNA3 (cholinergic receptor nicotinic alpha 3 subunit)
- CORO1A (coronin 1A)
- CYP4B1 (cytochrome P450 family 4 subfamily B member 1)
- DDX19A (DEAD-box helicase 19A)
- DENND2D (DENN domain containing 2D)
- DHRS2 (dehydrogenase/reductase 2)
- DICER1 (dicer 1, ribonuclease III)
- DPF2 (double PHD fingers 2)
- DTNA (dystrobrevin alpha)
- EDA (ectodysplasin A)
- GAL3ST1 (galactose-3-O-sulfotransferase 1)
- GINS3 (GINS complex subunit 3)
- H4C4 (H4 clustered histone 4)
- HAVCR1 (hepatitis A virus cellular receptor 1)
- HHEX (hematopoietically expressed homeobox)
- HSPH1 (heat shock protein family H (Hsp110) member 1)
- HUNK (hormonally up-regulated Neu-associated kinase)
- HUS1 (HUS1 checkpoint clamp component)
- IER3IP1 (immediate early response 3 interacting protein 1)
- IFNGR1 (interferon gamma receptor 1)
- IL6ST (interleukin 6 cytokine family signal transducer)
- ISL1 (ISL LIM homeobox 1)
- ITGA4 (integrin subunit alpha 4)
- KCNK7 (potassium two pore domain channel subfamily K member 7)
- KRT12 (keratin 12)
- MELK (maternal embryonic leucine zipper kinase)
- NCK1 (NCK adaptor protein 1)
- PATJ (PATJ crumbs cell polarity complex component)
- PDE4DIP (phosphodiesterase 4D interacting protein)
- PHGDH (phosphoglycerate dehydrogenase)
- PLXNB2 (plexin B2)
- PPP1R7 (protein phosphatase 1 regulatory subunit 7)
- PSORS1C2 (psoriasis susceptibility 1 candidate 2)
- SERPINB13 (serpin family B member 13)
- SLC26A1 (solute carrier family 26 member 1)
- SMNDC1 (survival motor neuron domain containing 1)
- STK10 (serine/threonine kinase 10)
- UTP14A (UTP14A small subunit processome component)

Down-regulated or lower (74):
- ABCF1 (ATP binding cassette subfamily F member 1)
- ACAP1 (ArfGAP with coiled-coil, ankyrin repeat and PH domains 1)
- ADGRB3 (adhesion G protein-coupled receptor B3)
- ADRA1A (adrenoceptor alpha 1A)
- AHNAK (AHNAK nucleoprotein)
- ALPL (alkaline phosphatase, biomineralization associated)
- AP3D1 (adaptor related protein complex 3 subunit delta 1)
- APOC4 (apolipoprotein C4)
- APPBP2 (amyloid beta precursor protein binding protein 2)
- ARHGAP32 (Rho GTPase activating protein 32)
- ARHGAP33 (Rho GTPase activating protein 33)
- ARHGEF18 (Rho/Rac guanine nucleotide exchange factor 18)
- ASCL1 (achaete-scute family bHLH transcription factor 1)
- ASGR2 (asialoglycoprotein receptor 2)
- ASH1L (ASH1 like histone lysine methyltransferase)
- ATP2B1 (ATPase plasma membrane Ca2+ transporting 1)
- ATP2B2 (ATPase plasma membrane Ca2+ transporting 2)
- BBS4 (Bardet-Biedl syndrome 4)
- BRCA2 (BRCA2 DNA repair associated)
- BTC (betacellulin)
- C6orf62 (chromosome 6 open reading frame 62)
- CA4 (carbonic anhydrase 4)
- CASP8 (caspase 8)
- CDC5L (cell division cycle 5 like)
- CFAP68 (cilia and flagella associated protein 68)
- CLEC7A (C-type lectin domain containing 7A)
- CLINT1 (clathrin interactor 1)
- COG7 (component of oligomeric golgi complex 7)
- COL4A3 (collagen type IV alpha 3 chain)
- COLGALT2 (collagen beta(1-O)galactosyltransferase 2)
- COPB2 (coat protein complex I subunit beta 2)
- COPS7B (COP9 signalosome subunit 7B)
- COPS8 (COP9 signalosome subunit 8)
- CORIN (corin, serine peptidase)
- CUL9 (cullin 9)
- CYP2C9 (cytochrome P450 family 2 subfamily C member 9)
- DAP (death associated protein)
- DAXX (death domain associated protein)
- DHRS9 (dehydrogenase/reductase 9)
- DKK3 (dickkopf Wnt signaling pathway inhibitor 3)
- DNAH3 (dynein axonemal heavy chain 3)
- DNAJB1 (DnaJ heat shock protein family (Hsp40) member B1)
- EFCAB11 (EF-hand calcium binding domain 11)
- EIF3M (eukaryotic translation initiation factor 3 subunit M)
- EIF5A (eukaryotic translation initiation factor 5A)
- ELL2 (elongation factor for RNA polymerase II 2)
- EPAS1 (endothelial PAS domain protein 1)
- EPRS1 (glutamyl-prolyl-tRNA synthetase 1)
- ESS2 (ess-2 spliceosome associated protein)
- EVA1B (eva-1 homolog B)
- EYA2 (EYA transcriptional coactivator and phosphatase 2)
- FAM174B (family with sequence similarity 174 member B)
- FBXO38 (F-box protein 38)
- FERMT2 (FERM domain containing kindlin 2)
- FUBP1 (far upstream element binding protein 1)
- GJD2 (gap junction protein delta 2)
- GNPAT (glyceronephosphate O-acyltransferase)
- HBB (hemoglobin subunit beta)
- HOXA11 (homeobox A11)
- IL16 (interleukin 16)
- LSM14A (LSM14A mRNA processing body assembly factor)
- LSR (lipolysis stimulated lipoprotein receptor)
- MAMLD1 (mastermind like domain containing 1)
- NALF2 (NALCN channel auxiliary factor 2)
- NRG1 (neuregulin 1)
- PIK3CA (phosphatidylinositol-4,5-bisphosphate 3-kinase catalytic subunit alpha)
- PRODH (proline dehydrogenase 1)
- PRPF18 (pre-mRNA processing factor 18)
- RAB27A (RAB27A, member RAS oncogene family)
- REEP5 (receptor accessory protein 5)
- RFX5 (regulatory factor X5)
- RXYLT1 (ribitol xylosyltransferase 1)
- TRIB1 (tribbles pseudokinase 1)
- WASF3 (WASP family member 3)
